Organism: Mus musculus
Source: Enrichr library RNAseq Automatic GEO Signatures Mouse
Set type: genes differentially expressed between conditions of a GEO RNA-seq study

Up-regulated or higher (248):
Med22, Gimap7, Lfng, Eid2, Usp12, Wfikkn2, Cpq, Tlr6, Exoc2, Ctsf, Prmt6, Arl13b, Glipr2, Henmt1, Tm6sf1, Nxn, Insl6, Grk5, Snrpn, Bnip2, Mctp1, Zfp965, Narf, Pik3c3, Afg3l2,
Slc30a1, Me3, Tmem135, Jdp2, Slc35b2, Tsen15, Gm5869, Nphp1, Eif4e3, Cxcr5, Gm9830, Tapbpl, Enc1, Mrtfb, Trbv12-1, Kcnip3, Ccng2, Ccn4, Golm2, Cdca3, Gzmk, Cryzl1, Apmap, Melk, Spock2,
Tspan5, Trav7d-5, Tspan3, Bcl2a1d, Gm10359, Hopx, Nuf2, Rbl2, Rnf227, Lgalsl, Plcd3, Sorl1, Zfyve28, Irf1, Ccdc181, Fsd2, Akirin1, Coq8a, Nipa2, Commd10, Trav7n-5, Litaf, Igkv10-96, Eml4, Swap70,
Aig1, Socs5, Scpep1, Ccr10, Pcdhga7, F2r, Tbcel, Eomes, Smyd3, Rad18, Snx9, Pim2, Pik3c2a, Itsn1, Hdgfl3, Phf13, Prom1, Lrrc8b, Cttn, Ankrd40, Gm15387, Pon3, Gm13835, Csgalnact1, Nol3,
Fbxo8, Miga1, Hspa12a, Efcab7, Wdpcp, Igkv15-103, Igf2, Gm45062, Gimap4, Ccna2, Pkd1l1, Rab4a, Trmt112-ps2, St6galnac4, Fem1c, Ubxn8, Akap1, Ncf1, Fbxo25, Pakap, Cd160, Myo1d, Dynlt1b, Zcchc18, Cdc50b,
Il10rb, Ehhadh, Nudt4, Rrm1, Sacm1l, Wdfy1, Ccnb1, Slc35g1, Tgm2, Plagl2, Cbx8, Cebpa, Lix1l, Enpp4, Slc25a20, Cks1b, Dio2, Tgtp1, Nt5c2, Palld, Il13ra1, Ak3, D430019H16Rik, Tmem254, Scn5a,
Marveld2, Igsf23, Zbtb24, Snapc5, Igkv5-39, Chst15, Il12rb2, Gm5575, Zfp580, Ryk, Gjb2, Pros1, Cpt1a, Zdhhc24, Exoc6, Hunk, Tollip, Mettl6, Atp6-ps, Klrg1, Timp2, Camk2b, Gm8325, Pde2a, Unc5cl,
Eif1a, Slc2a3, Nab1, Rnf139, Glrx, Enpp5, Nefh, Pard6g, Rasgrf2, Pcsk1, Abca1, Tmem248, Cwc27, Gm16867, Chst11, Ctse, Pccb, Cdca5, Gbp2, Scamp1, Gpc1, Tspyl3, Smim10l1, Pfn2, Nme7,
Gm12671, Crppa, Smco4, Gm6637, Pnpla2, Casp3, Bola3, Xcl1, Phf23, Psmc1, Arnt2, Wsb2, Knl1, Ripply3, D830030K20Rik, Nrarp, Mapk9, Ankrd55, 4921524J17Rik, AC125149.3, Fbxo30, Errfi1, Slc16a3, Trim34b, Epha3,
Rab19, Matn2, Pex7, Hmgb3, Hccs, Myh3, Slc29a4, Ly75, Entpd4, Slc33a1, Cyp4v3, Krt17, Mob2, Cdk5rap1, Pxmp2, Atp6v1e1, Gna14, Chd9, Gm14326, Il1r2, Cnbd2, Rab2b, Entpd4b

Down-regulated or lower (250):
A330017A19Rik Acvr2a Adamts14 Adar Adgra3 Aen Aldh1a3 Apba1 Hap1 Arhgap21 Arhgap29 Arhgef11 Art3 Atp10a Atp6v0d2 Atp6v0e2 Axl B4galt5 BC034090 BC094916 Bcam Bcl2a1a Bmf Bst2 Ca2
Ca9 Card9 Cbr1 Cd209a Cd69 Cd86 Cep57l1 Cfap20dc Chdh Cherp Chic1 Cilp Cmpk2 Cmtr1 Colec12 Coq4 Cpe Cspg5 Csprs Cyp4f16 Ddx60 Dhx58 Dio3 Dlg4 Dmd
Dnah7a Dop1b Dynlt2b Ears2 Lbp Emid1 Emilin2 Epcip Erdr1x Evi5 Eya2 F13a1 Fam111a Fcer2a Fchsd2 Fcrl1 Fer1l5 Fes Fhl1 Gbp10 Gm12573 Gm12960 Gm14288 Gm14421 Gm2956
Gm45234 Gm4613 Gm5113 Gm5421 Gm5431 Gm5541 Gm6548 Gm7609 Gm8113 Gm8624 Gm8813 Gng12 Gpat2 Gpr141 Gpr15 H1f2 H2-T24 H2bc4 Helz2 Herc6 Hgs Hid1 Hsh2d Ifi203 Ifi206
Ifi209 Ifi213 Ifi27 Ifi27l2a Ifi35 Ifi44 Ifih1 Ifit1 Ifit1bl1 Ifit2 Ifit3 Ifit3b Ifitm3 Iglc1 Il17rb Irag1 Irf7 Irf9 Jaml Klre1 Klrk1 Kmo Ldlr Lgals3bp Lgmn
Lifr Lman2l LTO1 Luzp1 Ly6c1 Lyz2 Lzts2 Mid1 Mmp25 Mocs1 Mov10 Ms4a4c Mtus2 Mvd Mx1 Mx2 Naaa Nfam1 Nhsl2 Myc Npnt Oas1a Oas1c Oas2 Oas3
Oasl1 Oasl2 Obscn Ogfrl1 Osgin1 P2ry14 Parm1 Parp11 Parp12 Parp3 Pde3b Pde7b Pdss1 Pgm1 Phactr4 Phf11c Phf11d Pla2g4f Plac8 Plbd1 Plekha6 Plekha7 Pml Ppbp Ppfia4
Prickle1 Prrg1 Ptafr Ptpn23 Ptpro Rec8 Rell1 Rigi Rnf213 Rorc RP23-325D10.3 Rpusd4 Rsad2 Rtp4 S1pr3 Sdc3 Siglech Slc15a2 Slc25a12 Slc38a7 Slc7a8 Slco3a1 Slfn1 Slfn3 Slfn4
Slfn5 Slfn8 Sphk2 Sqle Srgap1 Stat2 Styk1 Syk Syn1 Synj2 Tab3 Tasl Tbc1d1 Tdrd7 Thbs1 Tlr2 Tlr3 Tlr7 Tmem176b Tmem267 Tmem63c Tmprss11d Tppp Tppp3 Trav13d-2
Trav13n-2 Trav7d-2 Trgc2 Trim12a Trim17 Trim25 Trim30a Trim30c Trim30d Trim34a Tsc22d3 Tyrobp Ube2l6 Usp18 Vipr1 Vstm4 Xaf1 Zcchc2 Zfas1 Zfp268 Zfp365 Zfp36l2 Zfp467 Zfp691 Zmat1

Gene set: Interferon Attenuates Lcmv Infection GSE93909 1
Study: GSE93909
